7d TIO
Rattus norvegicus, Enrichr library TG GATES 2020

Set type: genes differentially expressed in rat or human cells and tissues after a compound
Resource: https://toxico.nibiohn.go.jp/english/

Genes (81):
Slc25a25, Tle1, Mx1, Il6r, Prelid2, Ier3, Proser2, Creld2, Spring1, Zfp367, Ip6k2, Kank2, Slc6a9, Rasd1, Nfil3, Taf9b, Gadd45a, Gsta3, Trib1, Fzd4, Dact1, St6galnac4, Prss46, Fam110b, Edc3,
Ak4, Glyatl2, Zfp189, Osbpl11, Plau, Ubxn8, Herpud1, Pou2f1, Ildr2, C11h3orf70, Rnf41, Edem1, Gpd2, Slc34a2, Nfe2, Cdc42ep4, Klf3, Glcci1, Ctdspl, Kifc2, Pde4b, Rarb, Nr0b2, Otud7b, Hes1,
Setd5, Usp2, Otub2, Xpnpep3, Hacd1, Cish, Pdp2, Xiap, Plcxd2, Nedd9, Lurap1l, C1h19orf12, Per2, Rapgef5, Spink1, Retreg1, Klf13, Nrip1, Myc, Mrps27, Stard13, Eea1, Ifrd1, Tfpt, Sass6,
Mpeg1, Hspa4, Sgk1, Timeless, Dtx4, mt-Co1
